Set: MAPK1 INHIBITIONERK INHIBITOR U0126MOUSE GSE4739 SAMPLE 2429
Species: Mus musculus
Database: KEA3, kinase perturbations GEO library
Content: genes that change after a single kinase is perturbed (GEO study)

Genes (266):
Rnd3, AW549877, Lrrc58, Comt, Ccng2, Cat, Etfa, Cstf2t, Efemp1, Tob1, Txnip, Ehbp1, Plpp3, Dpysl2, Add3, Rpl7, Ldlrad3, Npm1, Mmp14, Zyx, Amotl2, Rpl17-ps10, Adamts1, Ift46, Grn,
Krt14, Gsn, Rpl4, Ackr3, Slurp1, Hmgn1, Pdgfrb, Ogn, Egr1, Armcx2, Pcdhga10, Rpl7a, Idh1, Cavin2, Spart, Selenop, Prrx2, Vegfd, H1f2, Cdkn1a, Rsph3b, Btf3, Pnp, Atraid, Atf5,
Ly6c1, Gm10335, Cbx6, Zfas1, Rnf167, Eif4b, Plin3, Tmem45a, Galnt18, Snrnp27, Bgn, Rpl35a, Vgll3, Cops9, Eif4a2, Serf2, LOC100503721, Ndrg4, Commd3, Medag, Srpx2, Igfbp4, Gm10709, Klf4, Pcolce,
Arsa, Acadm, Prkci, Col1a2, Col3a1, Ephx1, Prss23, Akr1c14, Col1a1, Gm10268, Cyp26b1, Lgals9, LOC100503055, Dusp1, Ly6a, Asah1, Ech1, Ndrg1, Abhd4, Rpl8, Rps27a, Rgs2, Tax1bp3, Pnrc2, C78339,
Lgr4, B2m, Pmp22, Tspan4, Enc1, Tcp11l2, Adamts5, Csgalnact1, Thbs2, Eef1b2, Cox7a2l, Mxra8, Nfix, Sertad4, Ypel3, Ddx5, Hadh, Supt4b, Adam9, Pdlim2, Morf4l1, Uqcrh, Hspa1b, Rpl10a, Gpsm2,
Dtx4, Pik3ip1, Zcchc24, Ppp3ca, Col6a2, Sparc, Itm2b, Sh3d19, Mat2b, Ap3s1, Pdzrn3, Snai2, Pdp1, Insig2, Pcbp2, Bicc1, Ubxn1, Pdgfra, Gstm1, Eid1, Eif1, Sh3bgrl, Srsf5, Fzd2, Nupr1,
Rpl14, Cd81, 1110038B12Rik, Sqstm1, Rpl22, Rab9, Armcx3, Pkd2, Cyp1b1, Rpl36a, Ftl1, Anxa1, Rnh1, Ctdsp2, Ccn5, H1f0, Ipo13, Dynlt1a, 3110039M20Rik, Snap47, Ampd3, Gm10269, Rpl32, Cd34, LOC630855,
Antxr2, Cdon, Map1lc3b, Cyb5a, Marcks, Atp6v1a, Col5a2, Jund, Cst3, Grb14, Kctd9, Pisd-ps1, Fhl2, Vim, Rps15, Snrpe, Tceal9, Bicd2, Atp5mj, Ndufa6, Pcmtd2, Emc3, Rps27l, Cald1, Tspan6,
Sp3, Ubb-ps, Ccng1, Foxg1, Lpl, Sned1, Dstn, Cdkn2c, Cnn2, Lpar1, Triobp, Gm11702, Appl2, Col4a5, Asap1, Nrp2, Eif3f, Ahnak2, Psap, Snx2, Ugt1a10, Gm12508, Morf4l1-ps1, Rtraf, Spon2,
Clmp, Akap12, Ubc, Mn1, Ifit2, Tns2, Rps24, Scp2, Rpl19, Btg1, Mettl9, Dbp, Neat1, Col6a1, Eif3e, Rhob, Mmp2, Scara3, Naca, Gadd45a, Rps10, Pisd-ps3, Plk2, Gm12191, Klf9,
Dcn, 2410006H16Rik, Rpl27, Cavin3, Tcf7l1, F3, Vwa5a, Trp53inp1, Zfp36l1, Sema3c, Pnp2, Bex3, Fam13c, Gas1, Rps16-ps2, Dctn2
